ZC3H3
Homo sapiens, CM4AI KOLF21J CRISPRi Gene Perturbation Atlas, Harmonizome

Up-regulated genes (310):
CBLIF HRH1 PLXNA3 CACNG6 CDKL3 TH PCDHA1 IGSF6 OOSP3 OR2H2 STK32C TENT5A TMIGD2 RNASE6 IL19 MSH2 ARHGEF11 ATXN7L3B ODAPH RIMS2 RRAGA SPATA3 CFAP107 HLA-DPA1 MYBPC1
MAGEA2 EPHA10 ZBED3 SPEGNB ZNF624 ERICH6 AKR1D1 ABCA9 RGPD5 TLE5 PRSS51 BPHL TAS1R3 SPATA33 CPLX4 TACO1 CHRNB3 DOT1L CXCL14 GAD1 GNB2 MSMP CST4 ZMYND15 SDHAF4
SEPTIN7 KCNK4 ZNF814 STMN2 GMFG BPIFB1 CTNNA3 PITPNB DGUOK SCLT1 VSIR H2BC9 NXPE1 GTSF1 PTGR3 PRR4 DDX10 CDHR4 ROPN1B SLC25A41 SMIM28 TMEM31 ZBED8L KCNH3 PPP6R3
HCRTR2 CLEC11A IER2 PRR18 CIB4 PCDHGB6 NPIPB15 NXNL1 PCNA C11orf87 CRHR1 PTCHD4 ANKRD34A LILRB4 NFKB2 NCOR1 DRC5 ITGAL GOLGA5 GPR75-ASB3 FOXA2 ZBBX APLNR CIITA CCDC92
RGS22 CLCF1 CDHR3 TEX53 DYNLT4 PODN CBX4 SSTR1 ZFTA LEFTY2 MGAM2 SLC26A9 CXorf65 PDCL KLHL32 H2BC21 PEX6 LILRB3 DKK2 CABP7 OPN5 MAGEB2 STRC ZNF169 KRT80
SPDYE6 LOC124906892 IL5RA SEMA3E TBX10 NOTCH4 TSLP SERPINA11 MAPK11 PNN IGSF21 DTYMK ZNF365 QNG1 SELPLG ELFN2 HPX PFN2 CDH20 IDO2 ORC3 AKAP7 ZFAND3 RTL8C ATAD3C
P2RY8 XKR3 GJA5 TSHZ3 IL33 HEMK2 PYGL NUPR1 THTPA GATA4 ABCD2 AMPD1 VWA7 SPINK14 SCO2 SLC25A23 HTRA4 GBP2 ZC3H12D MLANA TMEM240 KIF21B ORM2 INTS7 SALL2
GPR61 ADPRM KHDC1 HAND2 CAVIN2 CFAP61 GDPD3 DIRAS3 PRICKLE2 DGCR6 PDYN KLK14 ZNF823 PF4V1 SAMD5 EHF SMR3B NLRP1 SYNPO2L IGIP GPR37L1 HAMP GPR26 MEIS1 ADH6
SPINK4 GAA CCT5 GH2 TAAR8 IL16 CLDN9 PTP4A1 FAM9C MNX1 SLF2 ARK2C CSKMT PAGE2B TIMM23B MINAR1 GUCY2F FAM135B HRCT1 MIIP UGT1A10 AMHR2 A3GALT2 DNAH2 CRYGN
OTP ZP1 SPRR2B LOXL4 RIBC1 LTBP2 UFSP1 C2orf78 SPINK6 MAGED4 RAB5A HAUS3 IFITM5 TTLL2 TTC22 SP100 NANOS3 ADRB2 SQOR BDKRB2 UBE2U MST1 OR13H1 INHBA AQP7
TAOK2 FOXO3 GBA3 TUBA4B DACT1 FGFR2 TMEM176A TEKTL1 SHBG ZNF250 ZNF790 TRPM2 TECTB RNF170 MYLK2 UTP6 SLC6A12 SLC5A8 SLC10A6 MAGEC3 FPR1 RGS8 WFDC11 PNMA6F GOLGA8J
TTLL13 KIF5C FOXO4 C11orf52 RSPO2 INHA MLH3 DLL4 SAG NCOA5 ISM2 EPN3 TMEM236 FOLR1 SMIM38 CACNG2 C22orf39 OR1L6 CATSPERH TGM3 TCAF1 LRRC46 AKR1B10 CCDC71 HNF1B
CHAD FUT6 CALD1 HAL CBR4 NWD1 DUSP29 IRX4 CABCOCO1 VSTM2A
